# ABLIM1

Organism: Homo sapiens
Source: Harmonizome dataset CM4AI KOLF21J CRISPRi Gene Perturbation Atlas
Set type: gene perturbation
Association: gene-gene perturbation associations by differential expression of gene A following perturbation of gene B
Measurement: gene expression by RNA-seq

actin binding LIM protein 1. This gene encodes a cytoskeletal LIM protein that binds to actin filaments via a domain that is homologous to erythrocyte dematin. LIM domains, found in over 60 proteins, play key roles in the regulation of developmental pathways. LIM domains also function as protein-binding interfaces, mediating specific protein-protein interactions. The protein encoded by this gene could mediate such interactions between actin filaments and cytoplasmic targets. Alternatively spliced transcript variants encoding different isoforms have been identified. [provided by RefSeq, Jul 2008] (NCBI Entrez Gene Database, 3983)

Increased expression (278):
GABBR2, ACTG2, RGS22, CYP2C19, RGPD1, PPP1R42, SULT1A2, LEAP2, LMO2, LECT2, PPP1R3D, PRR19, NDNF, ZNF688, MOV10L1, SHISA4, CD48, AKR7L, LRRK2, ZNF835, RNF39, CLTRN, CPNE5, PTGER2, RASSF6,
KRABD3, SFXN3, ALOX12, PLEKHG7, ZNF665, COX4I2, PON3, TTC21A, SPINK6, FGF22, BTN3A2, NAPSA, CFAP74, NANOS2, PROKR1, ZNF285, PGAM4, RAB9B, FOXA1, ACVR1C, FSCN3, ARPP21, DBH, PDZK1, LGI1,
LONRF2, WNT8B, SPINK13, HEPHL1, MMP28, CYP26A1, TOMM20L, BAAT, OR2B6, SLC4A9, IL2RB, AZGP1, IQCJ, AADACL3, KCNJ5, TNFSF18, CA1, SUSD2, ADAMTSL5, TP53TG5, OR56B2, PLPP4, POU2AF3, CBLIF, GK3,
SMIM36, ODAD1, H3-5, ALX3, FIMP1, LMNTD1, PROZ, CABCOCO1, MARCHF9, ATP5MGL, CSP2, PRRT1B, MINDY4B, EZHIP, MUCL3, CPHXL, TEX46, GARIN6, CCNP, FNDC11, ODAPH, PCP4L1, ARMCX5-GPRASP2, NGEF, CXCL16,
OLAH, AKR1D1, AMBP, TNFRSF1B, COX6B2, RILP, TMEM229A, LOC390937, ZNF98, PIGO, IL5, TLR2, MIP, HTR3E, F5, MROH5, CNTN3, LTF, PTH, VCX3A, FOXI3, GJD2, C1QTNF1, ZAN, XPNPEP2,
SPX, ARGFX, ITGB3, IL9R, CALR3, GNG8, ECE2, TTBK1, ZNF366, PCDHGB7, CFAP47, DDX4, SPHKAP, CD8B, CD8A, CISH, DND1, DAPL1, RPGRIP1, NTN5, CERCAM, SFN, KLK7, OR56A4, ADAM8,
ADAM7, HPX, PLET1, CCDC184, LMOD3, ENTPD3, CLEC4C, HUS1B, JAK3, VWA3B, CHST5, P2RX3, EDN1, GP2, CDK20, PKHD1L1, NOX3, TIGD3, RRH, IRGM, RDH16, BTBD18, RHOJ, CHTF8, LAMB2,
AMPD1, OR6B1, CLEC2L, PCDHAC1, BTBD16, NLRP12, SNAP91, ART4, RAD9B, SERTM1, DMRTB1, RIIAD1, FGF4, FAM161B, IL23R, C1orf105, NKX6-2, MYLK3, TGM5, TGM4, SHISA3, TGM2, PFN4, GCGR, LRIG3,
GPNMB, NDC80, SCFD1, FOXO6, PARM1, CNBD1, ZFYVE19, CHRM2, UQCRFS1, SCARB2, SLC45A3, RAD54L2, ISG20L2, ATAD3B, ECT2L, PRR5, CHCT1, RAP2C, CENPF, RNPEP, SLC7A1, GNG2, ORMDL2, FBXO16, ZNF445,
MRI1, ZNF710, SLC71A2, RUNDC3B, TEDC1, VPS37C, HMGN3, SSTR2, SMIM1, IFT25, PNPLA8, CCNB1IP1, YDJC, ABI1, PPP1R12C, RALGPS1, PPP2R5C, SHROOM2, PPP1R21, TXNDC15, TRPV1, PRMT6, TMEM131L, TWNK, IGF2BP1,
KDM4A, C2CD5, ABHD5, TBC1D2B, RICTOR, COL5A2, TEX30, FCHSD2, TMEM11, CALM2, TP53I13, USP13, RGS9, TM9SF4, SF1, RTCB, MAP2K5, DDA1, TESK2, RNF34, ZC3H10, SSH1, POM121, NODAL, CLDN12,
FAM110B, KATNB1, IL4R

Decreased expression (136):
HS3ST1, ZNF526, ZNF672, IGSF11, CD37, PRXL2C, NRP1, XIRP2, BCDIN3D, TAP1, PIGQ, VPS11, ARHGEF15, A4GALT, MXD3, PAQR6, HTRA3, PHF11, LRRTM1, IZUMO3, C1orf74, ZNF2, DIABLO, KCNH5, COMMD2,
SOX30, FGFR3, PAM16, TMIE, OVOL3, MYBPC1, KBTBD12, TAX1BP3, DENND6B, STRBP, SCGB2B2, WNT5B, ALG1L2, CCDC88B, PTPN12, PCDH15, SNCB, MINAR2, CFAP100, HSPD1, DPF3, DYNLT5, INSL6, LOC124906010, IRF2-DT,
CCDC170, LRRC27, COL17A1, ELAPOR1, CXCR5, SMIM24, PSPN, CNR1, PFDN4, ANKRD34B, POLR3B, INO80E, ACOX3, MYO5A, COL27A1, TSPEAR, CYP46A1, CDH7, HERC3, TMEM242, GABRP, HSPA5, PALM, BRMS1, MECOM,
HSBP1, KCTD1, OTOG, ASXL3, ATP6V1A, BMPER, SLF2, GIGYF1, TOR3A, ASAP2, TMEM192, TRIM2, FAXDC2, NPW, IRF2, DCP2, ATXN7L3, ATP6V0B, SRF, STXBP1, CDH4, ZNF184, ZNF395, DCTN6, DUS3L,
MAGEH1, CAMSAP2, TCHP, FZD6, GPR39, CLTA, ZNF470, TMBIM1, HPSE2, ATP23, FAM120B, GPX8, BRD2, PPP2R2C, PGBD1, PLEKHG2, ZNF415, SLC35A2, PPIA, PARPBP, MATN1, CDC73, FAM204A, ROMO1, PKN3,
PDGFC, GRAMD1B, KLHL24, SPC25, POLR3F, GSPT2, PDCD2, MED19, RSRP1, SPMIP5, UCHL3
